# ctnnb1_21565795_adrenocortical_adenomas_lof_mouse_gpl570_gds3912

Organism: Mus musculus (genes given as human orthologs)
Source: Harmonizome dataset GEO Signatures of Differentially Expressed Genes for Transcription Factor Perturbations
Set type: transcription factor perturbation
Association: gene-transcription factor associations by differential expression of gene following perturbation of transcription factor
Measurement: gene expression by microarray

Increased expression (150):
- METTL15 (methyltransferase 15, mitochondrial 12S rRNA N4-cytidine)
- ISM1 (isthmin 1)
- BCAP29 (B cell receptor associated protein 29)
- CAMK1G (calcium/calmodulin dependent protein kinase IG)
- MYO9B (myosin IXB)
- CCNY (cyclin Y)
- DHX33 (DEAH-box helicase 33)
- ENTPD4 (ectonucleoside triphosphate diphosphohydrolase 4)
- PCGEM1 (PCGEM1 prostate-specific transcript)
- DHX34 (DExH-box helicase 34)
- PRKD3 (protein kinase D3)
- HAND2-AS1 (HAND2 antisense RNA 1)
- HIVEP3 (HIVEP zinc finger 3)
- TMCC3 (transmembrane and coiled-coil domain family 3)
- BBS4 (Bardet-Biedl syndrome 4)
- RFLNB (refilin B)
- ARHGAP28 (Rho GTPase activating protein 28)
- RBSN (rabenosyn, RAB effector)
- RALBP1 (ralA binding protein 1)
- MAML3 (mastermind like transcriptional coactivator 3)
- PNMA3 (PNMA family member 3)
- CSNK1G1 (casein kinase 1 gamma 1)
- NUP50 (nucleoporin 50)
- COLGALT2 (collagen beta(1-O)galactosyltransferase 2)
- PRXL2A (peroxiredoxin like 2A)
- CCDC24 (coiled-coil domain containing 24)
- PSMF1 (proteasome inhibitor subunit 1)
- TIAM1 (TIAM Rac1 associated GEF 1)
- ROBO1 (roundabout guidance receptor 1)
- HMGXB3 (HMG-box containing 3)
- PTGDR2 (prostaglandin D2 receptor 2)
- KCTD20 (potassium channel tetramerization domain containing 20)
- LONP2 (lon peptidase 2, peroxisomal)
- LTB4R2 (leukotriene B4 receptor 2)
- TNPO2 (transportin 2)
- DYNC1H1 (dynein cytoplasmic 1 heavy chain 1)
- RHOT2 (ras homolog family member T2)
- RBM25 (RNA binding motif protein 25)
- TAB3 (TGF-beta activated kinase 1 (MAP3K7) binding protein 3)
- DCT (dopachrome tautomerase)
- LDB2 (LIM domain binding 2)
- FARP1 (FERM, ARH/RhoGEF and pleckstrin domain protein 1)
- CPA6 (carboxypeptidase A6)
- EXOC7 (exocyst complex component 7)
- TRIP13 (thyroid hormone receptor interactor 13)
- GUCY1A1 (guanylate cyclase 1 soluble subunit alpha 1)
- SPDEF (SAM pointed domain containing ETS transcription factor)
- MAMDC4 (MAM domain containing 4)
- RSPRY1 (ring finger and SPRY domain containing 1)
- PCNP (PEST proteolytic signal containing nuclear protein)
- MAPK14 (mitogen-activated protein kinase 14)
- FDFT1 (farnesyl-diphosphate farnesyltransferase 1)
- SLC39A6 (solute carrier family 39 member 6)
- LCAT (lecithin-cholesterol acyltransferase)
- TUBBP5 (tubulin beta pseudogene 5)
- MORN2 (MORN repeat containing 2)
- AFF3 (ALF transcription elongation factor 3)
- KIAA1654
- CDH12 (cadherin 12)
- NEK6 (NIMA related kinase 6)
- SSX4B (SSX family member 4B)
- ETV5 (ETS variant transcription factor 5)
- OR4C1P (olfactory receptor family 4 subfamily C member 1 pseudogene)
- HSDL1 (hydroxysteroid dehydrogenase like 1)
- RFESD (Rieske Fe-S domain containing)
- ADAM10 (ADAM metallopeptidase domain 10)
- MAP2K7 (mitogen-activated protein kinase kinase 7)
- ITGA9 (integrin subunit alpha 9)
- IFI27L2 (interferon alpha inducible protein 27 like 2)
- SEPTIN11 (septin 11)
- RUVBL1 (RuvB like AAA ATPase 1)
- DCTN1 (dynactin subunit 1)
- PANX2 (pannexin 2)
- TRABD (TraB domain containing)
- GDF15 (growth differentiation factor 15)
- VEZT (vezatin, adherens junctions transmembrane protein)
- CCDC71 (coiled-coil domain containing 71)
- LONRF1 (LON peptidase N-terminal domain and ring finger 1)
- C5orf24 (chromosome 5 open reading frame 24)
- L1TD1 (LINE1 type transposase domain containing 1)
- LTB4R (leukotriene B4 receptor)
- PLD5 (phospholipase D family member 5)
- STT3A (STT3 oligosaccharyltransferase complex catalytic subunit A)
- KCTD5 (potassium channel tetramerization domain containing 5)
- REXO6P (RNA exonuclease 6, pseudogene)
- MAPKAP1 (MAPK associated protein 1)
- PDE2A (phosphodiesterase 2A)
- LOC729291 (uncharacterized LOC729291)
- PLEKHH2 (pleckstrin homology, MyTH4 and FERM domain containing H2)
- LMLN (leishmanolysin like peptidase)
- GNG4 (G protein subunit gamma 4)
- OR2M4 (olfactory receptor family 2 subfamily M member 4)
- EPHA3 (EPH receptor A3)
- RFX4 (regulatory factor X4)
- PPM1H (protein phosphatase, Mg2+/Mn2+ dependent 1H)
- ZNG1F (Zn regulated GTPase metalloprotein activator 1F)
- RIPK4 (receptor interacting serine/threonine kinase 4)
- CLCN4 (Cl-/H+ antiporter 4)
- PEX13 (peroxisomal biogenesis factor 13)
- SHISAL1 (shisa like 1)
- ATXN3 (ataxin 3)
- SMYD2 (SET and MYND domain containing 2)
- PPFIBP1 (PPFIB scaffold protein 1)
- SGCD (sarcoglycan delta)
- CDC42BPB (CDC42 binding protein kinase beta)
- POTED (POTE ankyrin domain family member D)
- TMEM131 (transmembrane protein 131)
- DCAF7 (DDB1 and CUL4 associated factor 7)
- WDHD1 (WD repeat and HMG-box DNA binding protein 1)
- PPM1F (protein phosphatase, Mg2+/Mn2+ dependent 1F)
- RALGAPA1 (Ral GTPase activating protein catalytic subunit alpha 1)
- PON2 (paraoxonase 2)
- CCDC167 (coiled-coil domain containing 167)
- ARHGAP12 (Rho GTPase activating protein 12)
- CCDC40 (coiled-coil domain 40 molecular ruler complex subunit)
- LHFPL5 (LHFPL tetraspan subfamily member 5)
- CREBZF (CREB/ATF bZIP transcription factor)
- GPHN (gephyrin)
- PSME4 (proteasome activator subunit 4)
- TBX3 (T-box transcription factor 3)
- KIAA1661
- FRY-AS1 (FRY antisense RNA 1)
- TMEFF2 (transmembrane protein with EGF like and two follistatin like domains 2)
- MAX (MYC associated transcriptional regulator X)
- HELLS (helicase, lymphoid specific)
- PLXNA1 (plexin A1)
- UBFD1 (ubiquitin family domain containing 1)
- CSNK1D (casein kinase 1 delta)
- DNAJB7 (DnaJ heat shock protein family (Hsp40) member B7)
- DDX19A (DEAD-box helicase 19A)
- GNAS (GNAS complex locus)
- BCAS4 (breast carcinoma amplified sequence 4)
- LINC00892 (long independently transcribed non-coding RNA 892)
- GMNN (geminin DNA replication inhibitor)
- PLPP5 (phospholipid phosphatase 5)
- GART (phosphoribosylglycinamide formyltransferase, phosphoribosylglycinamide synthetase, phosphoribosylaminoimidazole synthetase)
- ANP32E (acidic nuclear phosphoprotein 32 family member E)
- SNAPC5 (small nuclear RNA activating complex polypeptide 5)
- NRXN2 (neurexin 2)
- DNAH14 (dynein axonemal heavy chain 14)
- TUBB3 (tubulin beta 3 class III)
- PTPDC1 (protein tyrosine phosphatase domain containing 1)
- PTGR3 (prostaglandin reductase 3)
- CPEB2 (cytoplasmic polyadenylation element binding protein 2)
- RAB4A (RAB4A, member RAS oncogene family)
- IGSF9B (immunoglobulin superfamily member 9B)
- IPPK (inositol-pentakisphosphate 2-kinase)
- ANKRD26 (ankyrin repeat domain 26)
- SYTL2 (synaptotagmin like 2)
- SPG7 (SPG7 matrix AAA peptidase subunit, paraplegin)

Decreased expression (366):
COBLL1, DCST1, VAMP5, ZBED10P, SLC16A9, FRAT1, LIMA1, FLJ16734, NEK7, SSX1, YPEL2, LINC00921, ESCO2, MFSD6, KIR2DS2, CYP3A4, FBLN1, H2AC16, ARHGEF4, FAM163B, HOXA2, SEMA6A, CSHL1, CHST4, CRIP3,
LOC728073, RPL21, C3orf36, HELQ, ADGRV1, SLC39A5, FBLN5, FBXL18, RUFY3, GK5, ART1, IL6R, GPRC5B, FNDC9, GGT2P, IGFBP5, DDX6, SLC19A1, LINC00294, ALPK2, HECW1, NXF2, SCNN1A, SLC4A7, ADGRL2,
CELF1, ZNF619, LOC283485, ZCWPW1, CITED2, PUM3, ERRFI1, ZNF468, DCAF1, ST14, THEM4, NIBAN2, SET, EHF, RCL1, TXNRD1, DNAJC3, BRS3, NPY2R, NABP1, MRPS18C, FBXW2, ERBB4, IFT81, SUGT1,
CRISPLD2, EBPL, RARRES2, BCL6, HIBCH, HUWE1, ATP11C, OTUD4, ZMYM2, C18orf15, SIGLEC8, PHYHIP, LANCL2, HCFC1R1, TSTD2, ARHGEF12, LMTK2, EPB41L2, ACTA2, SNHG8, TRIM73, PTP4A2, TSPAN17, SHPK, CSDC2,
IL11RA, LOC100506858, PAQR7, NHSL1, TRAF3IP2, NPEPPS, LAMTOR3, USP53, LOC400654, SPTB, ALAD, PIP4K2A, FOXP2, CLDN9, PDHA1, SPRNP1, ARHGAP22, NUDT1, C7, CCL21, WT1-AS, ZNF212, CENPU, MBTPS2, TAF5,
RP9P, DSCC1, CSGALNACT1, ESRP2, DUSP7, ARLN, GRIA3, PTCHD3P1, MRPL33, CSF3R, MYL4, TMEM170A, CDAN1, PPARGC1A, LOC100133920, CYYR1, KLHL1, ARHGEF28, PDGFRA, DIO3OS, SLC8A1, SAMD13, SERPINA1, MARCHF2, NEGR1,
LRRC43, LOC100130741, HDAC8, NUP62CL, RPL37, ACOT11, APOE, HAGHL, BNC2, TRD, TMEM52B, SGMS2, MTARC2, ENPP1, ARL14EP, CHD4, PURG, KIDINS220, REEP6, SKIL, PCED1B, GALM, RPL7A, AQR, GOLIM4,
POLR2J, SEC16B, OR51J1, SAMD12, DLEC1, SREBF1, ADCY1, RPL7, MKRN3, FAM20B, SNHG29, ANXA3, DDIT4, SUCLG2, CHRM5, CLOCK, KAT2A, MYCL, EEF1A1, ST8SIA1, COLGALT1, TFE3, CMTM3, RAB3D, RAB31,
GBGT1, FAM117B, SYCP3, ANGPTL3, CTSO, RPL34, FOXO1, GUCY1A2, KCNJ4, REPIN1, MICALL2, CILP, NR0B2, LOC389895, MYO1C, NDRG4, MRPL57, TPK1, SNX7, SAP30, ANGPTL1, FAM178B, BCRP3, CCNI, ST6GAL2,
ZNF285, HPSE, MAP3K19, GCLM, KRABD3, AMN, SPATA13, HMGB1, PGM2, LRP3, CENPVL2, ETAA1, KIF9-AS1, H2AX, AMZ1, GJA1, OPALIN, POPDC3, KRTAP4-4, PIMREG, VDR, DYNC2I2, RGMA, LOC100128185, NFX1,
RND3, GREM2, DRC3, RALGAPA2, ITSN2, RNPC3, PDE1A, SYS1, H2AZ2, SOX6, INMT, DDR2, LIPJ, TRIM72, POLR1H, NRM, LOC441242, CDC42EP4, KCNQ1, S100A6, GTF3A, NPTXR, PRRG1, ARMH3, GNA12,
RPS6KA4, FASLG, KCTD7, RARB, TMEM132D-AS1, CHCHD5, RP9, RPL36A, ERICH1, TRIM4, SLC29A1, ZFP91, MAP7, FTL, HSFX2, OMG, CLSTN2, RTN4RL1, FAABTP, TAPT1, PACS2, LZTS2, LSM14A, TAX1BP3, CASKIN1,
TPT1, ABCC4, P2RX6, CBLN4, STAB1, TMOD1, COQ2, MLX, CAMTA1, CHRNA4, GBA2, TACC1, PCSK6, MICALL1, RAB40C, UBL7, PRKDC, FNDC3A, TMEM178B, CABYR, MGC4859, VPS39, DIO2, GAREM2, ASGR1,
UBE3B, NACC2, CX3CL1, POF1B, SLC35D1, MINDY4, ZNF341, GARIN4, KLHL36, PDIA6, FAM114A1, TWSG1, PLCG1, UBE2Z, PDXK, INO80E, NTHL1, CENPI, RAD51D, GCFC2, KRT18, NOVA2, NBPF11, ENC1, PDE6D,
TSPAN14, SRP54, EXOC3-AS1, SGPL1, TASOR, EN2, SV2A, XPO7, INTS4, ANKRD6, POLR2D, ZNF644, PES1, ATP13A3, ILF3, TTLL3

Study: GDS3912
Link: http://www.ncbi.nlm.nih.gov/geo/query/acc.cgi?acc=GDS3912
